# Ligands Encoding Genes Enriched In Microglia Cells PMID25186741

Organism: Homo sapiens
Source: Enrichr library HDSigDB Human 2021
Set type: gene signatures collected for Huntington's disease research
Resource: https://www.hdinhd.org/

Genes (26):
- B2M (beta-2-microglobulin)
- C1QA (complement C1q A chain)
- C1QB (complement C1q B chain)
- C1QC (complement C1q C chain)
- CCL18 (C-C motif chemokine ligand 18)
- CCL2 (C-C motif chemokine ligand 2)
- CCL3 (C-C motif chemokine ligand 3)
- CCL3L1 (C-C motif chemokine ligand 3 like 1)
- CCL3L3 (C-C motif chemokine ligand 3 like 3)
- CCL4 (C-C motif chemokine ligand 4)
- CCL4L1 (C-C motif chemokine ligand 4 like 1)
- CCL4L2 (C-C motif chemokine ligand 4 like 2)
- CST3 (cystatin C)
- CTSB (cathepsin B)
- GDF15 (growth differentiation factor 15)
- IL1A (interleukin 1 alpha)
- LGALS9 (galectin 9)
- LGALS9B (galectin 9B)
- LGALS9C (galectin 9C)
- LY86 (lymphocyte antigen 86)
- OLFM3 (olfactomedin 3)
- PLA2G15 (phospholipase A2 group XV)
- PLOD1 (procollagen-lysine,2-oxoglutarate 5-dioxygenase 1)
- TCN2 (transcobalamin 2)
- TGFB1 (transforming growth factor beta 1)
- TNF (tumor necrosis factor)

Study: PMID:25186741
